Organism: Homo sapiens
Source: Enrichr library LINCS L1000 Chem Pert
Set type: genes differentially expressed after treatment with a drug or compound
Resource: https://clue.io/

Up-regulated or higher (85):
- SLC2A6 (solute carrier family 2 member 6)
- CEP85 (centrosomal protein 85)
- HSD17B11 (hydroxysteroid 17-beta dehydrogenase 11)
- GTF2H3 (general transcription factor IIH subunit 3)
- CAMTA1 (calmodulin binding transcription activator 1)
- HEMK1 (HemK methyltransferase 1, mitochondrial release factors N(5)-glutamine)
- AKT1 (AKT serine/threonine kinase 1)
- PPP6R1 (protein phosphatase 6 regulatory subunit 1)
- ZNF589 (zinc finger protein 589)
- HGF (hepatocyte growth factor)
- FAIM (Fas apoptotic inhibitory molecule)
- GHR (growth hormone receptor)
- DNAH6 (dynein axonemal heavy chain 6)
- EDDM3B (epididymal protein 3B)
- CLEC4A (C-type lectin domain family 4 member A)
- IKZF1 (IKAROS family zinc finger 1)
- GATA1 (GATA binding protein 1)
- IFNA2 (interferon alpha 2)
- CCDC25 (coiled-coil domain containing 25)
- DPP3 (dipeptidyl peptidase 3)
- SPAG7 (sperm associated antigen 7)
- CTRB2 (chymotrypsinogen B2)
- PSMB10 (proteasome 20S subunit beta 10)
- RNASET2 (ribonuclease T2)
- ABCC2 (ATP binding cassette subfamily C member 2)
- ASPH (aspartate beta-hydroxylase)
- CDKN2D (cyclin dependent kinase inhibitor 2D)
- ADCK2 (aarF domain containing kinase 2)
- KAT7 (lysine acetyltransferase 7)
- CHMP6 (charged multivesicular body protein 6)
- HACD3 (3-hydroxyacyl-CoA dehydratase 3)
- PPP4C (protein phosphatase 4 catalytic subunit)
- BIRC2 (baculoviral IAP repeat containing 2)
- CCDC15 (coiled-coil domain containing 15)
- CLDN7 (claudin 7)
- PSMB8 (proteasome 20S subunit beta 8)
- PNMA2 (PNMA family member 2)
- AP3D1 (adaptor related protein complex 3 subunit delta 1)
- IKBKE (inhibitor of nuclear factor kappa B kinase subunit epsilon)
- ARHGAP28 (Rho GTPase activating protein 28)
- BCR (BCR activator of RhoGEF and GTPase)
- ARHGEF3 (Rho guanine nucleotide exchange factor 3)
- GRN (granulin precursor)
- ACSBG1 (acyl-CoA synthetase bubblegum family member 1)
- NCKAP1 (NCK associated protein 1)
- GREM2 (gremlin 2, DAN family BMP antagonist)
- ATP6V1C1 (ATPase H+ transporting V1 subunit C1)
- ADH5 (alcohol dehydrogenase 5 (class III), chi polypeptide)
- DCUN1D4 (defective in cullin neddylation 1 domain containing 4)
- TUBB6 (tubulin beta 6 class V)
- ARHGAP22 (Rho GTPase activating protein 22)
- HLF (HLF transcription factor, PAR bZIP family member)
- HERC6 (HECT and RLD domain containing E3 ubiquitin protein ligase family member 6)
- BBS4 (Bardet-Biedl syndrome 4)
- SKP1 (S-phase kinase associated protein 1)
- ARHGAP33 (Rho GTPase activating protein 33)
- BRAP (BRCA1 associated protein)
- KCNJ3 (potassium inwardly rectifying channel subfamily J member 3)
- PTK2B (protein tyrosine kinase 2 beta)
- CETN1 (centrin 1)
- ABHD5 (abhydrolase domain containing 5, lysophosphatidic acid acyltransferase)
- GPR22 (G protein-coupled receptor 22)
- CDC42EP1 (CDC42 effector protein 1)
- KIF5C (kinesin family member 5C)
- CDK16 (cyclin dependent kinase 16)
- ASMTL (acetylserotonin O-methyltransferase like)
- AMDHD2 (amidohydrolase domain containing 2)
- GPX1 (glutathione peroxidase 1)
- ADCY2 (adenylate cyclase 2)
- AHCYL2 (adenosylhomocysteinase like 2)
- FOXG1 (forkhead box G1)
- ALX3 (ALX homeobox 3)
- CREB1 (cAMP responsive element binding protein 1)
- FLJ42627 (uncharacterized LOC645644)
- ABCA4 (ATP binding cassette subfamily A member 4)
- NUDT21 (nudix hydrolase 21)
- SLC5A6 (solute carrier family 5 member 6)
- ARHGAP35 (Rho GTPase activating protein 35)
- PRY (PTPN13 like Y-linked)
- JPT2 (Jupiter microtubule associated homolog 2)
- TANK (TRAF family member associated NFKB activator)
- E2F2 (E2F transcription factor 2)
- KHDRBS3 (KH RNA binding domain containing, signal transduction associated 3)
- DPT (dermatopontin)
- MPC2 (mitochondrial pyruvate carrier 2)

Down-regulated or lower (77):
- KAZN (kazrin, periplakin interacting protein)
- DNAJB2 (DnaJ heat shock protein family (Hsp40) member B2)
- ARF6 (ARF GTPase 6)
- SPAG1 (sperm associated antigen 1)
- AKTIP (AKT interacting protein)
- CDY1 (chromodomain Y-linked 1)
- ABL1 (ABL proto-oncogene 1, non-receptor tyrosine kinase)
- CDK1 (cyclin dependent kinase 1)
- ALDH9A1 (aldehyde dehydrogenase 9 family member A1)
- RASA1 (RAS p21 protein activator 1)
- COX7B (cytochrome c oxidase subunit 7B)
- FEZ2 (fasciculation and elongation protein zeta 2)
- CASKIN2 (CASK interacting protein 2)
- CBFA2T2 (CBFA2/RUNX1 partner transcriptional co-repressor 2)
- CALM3 (calmodulin 3)
- SNX7 (sorting nexin 7)
- ABCE1 (ATP binding cassette subfamily E member 1)
- CRK (CRK proto-oncogene, adaptor protein)
- BAHD1 (bromo adjacent homology domain containing 1)
- CD40 (CD40 molecule)
- L1CAM (L1 cell adhesion molecule)
- PTPRCAP (protein tyrosine phosphatase receptor type C associated protein)
- PLA2G4A (phospholipase A2 group IVA)
- OR7A5 (olfactory receptor family 7 subfamily A member 5)
- ZNF362 (zinc finger protein 362)
- AGER (advanced glycosylation end-product specific receptor)
- EFNB3 (ephrin B3)
- ADAMTS7 (ADAM metallopeptidase with thrombospondin type 1 motif 7)
- CTTN (cortactin)
- TCF12 (transcription factor 12)
- PVR (PVR cell adhesion molecule)
- ZNF468 (zinc finger protein 468)
- EML3 (EMAP like 3)
- BAD (BCL2 associated agonist of cell death)
- LILRB3 (leukocyte immunoglobulin like receptor B3)
- EYA2 (EYA transcriptional coactivator and phosphatase 2)
- ABAT (4-aminobutyrate aminotransferase)
- USP14 (ubiquitin specific peptidase 14)
- COX7A2 (cytochrome c oxidase subunit 7A2)
- ARHGEF17 (Rho guanine nucleotide exchange factor 17)
- LAMP2 (lysosome associated membrane protein 2)
- KCND3 (potassium voltage-gated channel subfamily D member 3)
- ADK (adenosine kinase)
- NR2E3 (nuclear receptor subfamily 2 group E member 3)
- CALU (calumenin)
- EFNB2 (ephrin B2)
- ACOT7 (acyl-CoA thioesterase 7)
- JUN (Jun proto-oncogene, AP-1 transcription factor subunit)
- RPL39L (ribosomal protein L39 like)
- HFE (homeostatic iron regulator)
- PVALB (parvalbumin)
- LZTS1 (leucine zipper tumor suppressor 1)
- LDLR (low density lipoprotein receptor)
- HNRNPA3 (heterogeneous nuclear ribonucleoprotein A3)
- FXYD5 (FXYD domain containing ion transport regulator 5)
- ZNF407 (zinc finger protein 407)
- PRKCI (protein kinase C iota)
- PHKA1 (phosphorylase kinase regulatory subunit alpha 1)
- ABCA1 (ATP binding cassette subfamily A member 1)
- NALF2 (NALCN channel auxiliary factor 2)
- ALOX5AP (arachidonate 5-lipoxygenase activating protein)
- IQSEC3 (IQ motif and Sec7 domain ArfGEF 3)
- CSGALNACT2 (chondroitin sulfate N-acetylgalactosaminyltransferase 2)
- AKAP13 (A-kinase anchoring protein 13)
- NEU2 (neuraminidase 2)
- ALDOA (aldolase, fructose-bisphosphate A)
- ADGRB1 (adhesion G protein-coupled receptor B1)
- CD58 (CD58 molecule)
- F11 (coagulation factor XI)
- APRT (adenine phosphoribosyltransferase)
- AAK1 (AP2 associated kinase 1)
- ANAPC5 (anaphase promoting complex subunit 5)
- LRRC41 (leucine rich repeat containing 41)
- KRT19P2 (keratin 19 pseudogene 2)
- CLEC1B (C-type lectin domain family 1 member B)
- BRD3OS (BRD3 opposite strand)
- RABEPK (Rab9 effector protein with kelch motifs)

Gene set: CPC012 PHH 24H-vu0418946-2-10.0
